# LJP007 HT29 24H-CGP-60474-10

Organism: Homo sapiens
Source: Enrichr library LINCS L1000 Chem Pert
Set type: genes differentially expressed after treatment with a drug or compound
Resource: https://clue.io/

Up-regulated or higher (156):
MAP4K4, CSTA, PRKAR2B, TM7SF2, TYROBP, CEP350, LRRC17, STAT1, CSRP2, MEG3, SVIL, MT1F, COL1A2, HBE1, PDK4, ATP6V1D, CDKN1C, EGFL6, NGRN, KCNJ8, ATXN1, HLA-DQA1, COL9A3, ITM2A, CCND2,
IGFBP7, COL4A5, TUBA1A, TSPAN7, GALC, IFI6, CCN1, ADH1B, OAT, COL2A1, TTC3, TFPI2, H4C8, MBD4, EGR1, IKZF1, MMP9, FOSB, SAT1, CCN2, UCHL1, PDLIM3, SH3BGRL, ANGPTL2, PSPH,
CYBRD1, NTS, DEPTOR, KCNJ16, XAF1, NR3C1, PERP, CRISP3, GOLGA8A, IDS, SSR4, CILP, NR4A3, KCNMA1, SDC2, ZDHHC11, G0S2, NCAM1, ECM1, H1-2, ZNF91, ADGRF5, IRX5, DUSP10, IGFBP3,
REG1A, PIK3R1, RGS1, LGALS1, HGF, GUCY1B1, NIBAN1, CLU, CLEC2B, TRA2A, SMYD3, ANOS1, ISG15, DMD, LGALS3, RGS5, LDOC1, RRAGD, CHI3L1, NETO2, CKB, DIXDC1, LOX, DUSP1, MEIS1,
ZNF331, FRY, PPT1, IGFBP2, IFITM1, TMSB15A, SALL1, DACH1, WSB1, PTGS1, SAMSN1, RPS5, CADM1, FOLR1, LYN, ZBTB38, PRAME, ADCY1, GATAD1, HMGN3, TGFA, CETN2, CD3D, IGFBP5, MAOA,
SF1, PPP1R3C, FOS, RETREG1, SCP2, MNAT1, TCF4, MXRA7, TCEAL9, STC1, ALDH2, TNNT1, NDUFB2, GADD45B, ZSCAN18, ABCA1, LOC100272216, POSTN, NR4A2, MXI1, ASPN, ITPR1, NDUFA1, KCNS3, RBP1,
BCHE, ATF3, ANKRD36B, METRN, VEGFA, NEBL

Down-regulated or lower (106):
ATP1B1 TM4SF1 TMEM97 CCT5 PUF60 TRIM29 HSPA8 PXMP2 KRT14 KRT81 DUSP7 TJP2 HPGD PSMG1 G3BP1 ERBB2 CDC42EP3 FERMT1 MYC NEFH CCNA2 PPIP5K2 TPBG SRSF5 CSNK1D
TIMM9 CCNB2 NUP62 SUV39H1 LMNA GRWD1 CLTC XBP1 TXLNA TOX3 SCAND1 KLF5 XPO7 PDS5B EIF3F ACACA FBL IVNS1ABP UGT2B17 BLCAP HOXA10 CDC20 SFN PIP4K2B JCHAIN
ADGRG2 HBB S100A9 TP53 MALL TM9SF3 PLEC MARCKS SLC35F2 IGFBP4 GPX2 CD38 RBBP4 PCNA NOP56 SPINK1 TSPAN8 LDLR SOX4 LBR MELK SNRNP40 VPS28 HNRNPAB HMGCS1
HMGCS2 AKR1B10 LASP1 HMGB2 DKK1 PNP TBL1XR1 CEACAM7 ARFIP2 DCK KRT23 RNPS1 TYMS CA1 RAE1 SRSF1 S100A2 CALCA FABP5 MMP7 KLK6 S100P AKAP1 SERPINB5 KRT17
KPNA2 SYNCRIP TGFBR2 SNRPB HSD17B2 HSPA1A
